Gene list: Tetracycline (hydrochloride)_A-172
Species: Homo sapiens
Database: Harmonizome dataset Tahoe Therapeutics Tahoe 100M Perturbation Atlas
Description: Tetracycline (hydrochloride) perturbation in A-172 cell line (Tahoe Therapeutics)
Set type: drug perturbation
Association: gene-drug perturbation associations by differential expression of gene following drug perturbation
Measurement: gene expression by RNA-seq

Increased expression (100):
- DCBLD2 (discoidin, CUB and LCCL domain containing 2)
- DLG1 (discs large MAGUK scaffold protein 1)
- ABCA1 (ATP binding cassette subfamily A member 1)
- KCNMA1 (potassium calcium-activated channel subfamily M alpha 1)
- TRIO (trio Rho guanine nucleotide exchange factor)
- FBN1 (fibrillin 1)
- SPARC (secreted protein acidic and cysteine rich)
- SPTBN1 (spectrin beta, non-erythrocytic 1)
- LOX (lysyl oxidase)
- PSD3 (pleckstrin and Sec7 domain containing 3)
- COL3A1 (collagen type III alpha 1 chain)
- FLNB (filamin B)
- THBS2 (thrombospondin 2)
- PRELID2 (PRELI domain containing 2)
- ELL2 (elongation factor for RNA polymerase II 2)
- SBF2 (SET binding factor 2)
- ATP13A3 (ATPase 13A3)
- ERRFI1 (ERBB receptor feedback inhibitor 1)
- ZBTB20 (zinc finger and BTB domain containing 20)
- LOXL2 (lysyl oxidase like 2)
- NFE2L1 (NFE2 like bZIP transcription factor 1)
- GPC6 (glypican 6)
- KLF7 (KLF transcription factor 7)
- NAV2 (neuron navigator 2)
- DST (dystonin)
- YEATS2 (YEATS domain containing 2)
- APP (amyloid beta precursor protein)
- ENO1 (enolase 1)
- COL1A2 (collagen type I alpha 2 chain)
- CDC42EP3 (CDC42 effector protein 3)
- MYH9 (myosin heavy chain 9)
- NFAT5 (nuclear factor of activated T cells 5)
- COL8A1 (collagen type VIII alpha 1 chain)
- BNIP3L (BCL2 interacting protein 3 like)
- ARL15 (ARF like GTPase 15)
- SLC39A11 (solute carrier family 39 member 11)
- GULP1 (GULP PTB domain containing engulfment adaptor 1)
- GBE1 (1,4-alpha-glucan branching enzyme 1)
- SP3 (Sp3 transcription factor)
- SLC22A23 (solute carrier family 22 member 23)
- YWHAQ (tyrosine 3-monooxygenase/tryptophan 5-monooxygenase activation protein theta)
- SOD2 (superoxide dismutase 2)
- STAT1 (signal transducer and activator of transcription 1)
- BHLHE40 (basic helix-loop-helix family member e40)
- FLNA (filamin A)
- NHS (NHS actin remodeling regulator)
- OGA (O-GlcNAcase)
- ZNF292 (zinc finger protein 292)
- C1D (C1D nuclear receptor corepressor)
- BACE2 (beta-secretase 2)
- UAP1 (UDP-N-acetylglucosamine pyrophosphorylase 1)
- MYOF (myoferlin)
- ITGA2 (integrin subunit alpha 2)
- PPFIBP1 (PPFIB scaffold protein 1)
- RUNX1 (RUNX family transcription factor 1)
- ZEB1 (zinc finger E-box binding homeobox 1)
- AVL9 (AVL9 cell migration associated)
- NBEAL1 (neurobeachin like 1)
- CACNA2D3 (calcium voltage-gated channel auxiliary subunit alpha2delta 3)
- LDHA (lactate dehydrogenase A)
- DSCAM (DS cell adhesion molecule)
- STC1 (stanniocalcin 1)
- KMT2C (lysine methyltransferase 2C)
- STK10 (serine/threonine kinase 10)
- ESYT2 (extended synaptotagmin 2)
- ARL6IP1 (ARL6 interacting reticulophagy regulator 1)
- COL5A2 (collagen type V alpha 2 chain)
- APBB2 (amyloid beta precursor protein binding family B member 2)
- MTSS1 (MTSS I-BAR domain containing 1)
- PLAUR (plasminogen activator, urokinase receptor)
- ARRDC3 (arrestin domain containing 3)
- HMGB2 (high mobility group box 2)
- HSP90AB1 (heat shock protein 90 alpha family class B member 1)
- SERPINE2 (serpin family E member 2)
- SLC5A3 (solute carrier family 5 member 3)
- TOP2A (DNA topoisomerase II alpha)
- COL6A2 (collagen type VI alpha 2 chain)
- SMYD3 (SET and MYND domain containing 3)
- FNDC3B (fibronectin type III domain containing 3B)
- TRPM7 (transient receptor potential cation channel subfamily M member 7)
- AFDN (afadin, adherens junction formation factor)
- ZMIZ1 (zinc finger MIZ-type containing 1)
- UBQLN1 (ubiquilin 1)
- IL1RAPL1 (interleukin 1 receptor accessory protein like 1)
- ZBTB7C (zinc finger and BTB domain containing 7C)
- MYO9A (myosin IXA)
- SERINC1 (serine incorporator 1)
- HNRNPU (heterogeneous nuclear ribonucleoprotein U)
- TMOD1 (tropomodulin 1)
- KMT2E (lysine methyltransferase 2E (inactive))
- RAI1 (retinoic acid induced 1)
- MB21D2 (Mab-21 domain containing 2)
- MXI1 (MAX interactor 1, dimerization protein)
- CD109 (CD109 molecule)
- SEPTIN9 (septin 9)
- HIVEP3 (HIVEP zinc finger 3)
- SLC8A1 (solute carrier family 8 member A1)
- ZEB2 (zinc finger E-box binding homeobox 2)
- IGF2R (insulin like growth factor 2 receptor)
- GNAI3 (G protein subunit alpha i3)

Decreased expression (100):
- GAPDH (glyceraldehyde-3-phosphate dehydrogenase)
- IGFBP3 (insulin like growth factor binding protein 3)
- S100A10 (S100 calcium binding protein A10)
- HSPA5 (heat shock protein family A (Hsp70) member 5)
- AHNAK (AHNAK nucleoprotein)
- MAP1B (microtubule associated protein 1B)
- POTEF (POTE ankyrin domain family member F)
- UBC (ubiquitin C)
- MARCKS (myristoylated alanine rich protein kinase C substrate)
- TMSB10 (thymosin beta 10)
- ADAMTS6 (ADAM metallopeptidase with thrombospondin type 1 motif 6)
- RSAD2 (radical S-adenosyl methionine domain containing 2)
- IFIT2 (interferon induced protein with tetratricopeptide repeats 2)
- NDRG1 (N-myc downstream regulated 1)
- LOC112694756 (uncharaterized LOC112694756)
- TIMP2 (TIMP metallopeptidase inhibitor 2)
- CDH13 (cadherin 13)
- ACTG1 (actin gamma 1)
- RIGI (RNA sensor RIG-I)
- SERPINE1 (serpin family E member 1)
- HLA-B (major histocompatibility complex, class I, B)
- MT1X (metallothionein 1X)
- FN1 (fibronectin 1)
- ABI3BP (ABI family member 3 binding protein)
- EIF1 (eukaryotic translation initiation factor 1)
- TAGLN2 (transgelin 2)
- SLC38A2 (solute carrier family 38 member 2)
- P4HB (prolyl 4-hydroxylase subunit beta)
- TAOK1 (TAO kinase 1)
- S100A6 (S100 calcium binding protein A6)
- FSTL1 (follistatin like 1)
- PABPC1 (poly(A) binding protein cytoplasmic 1)
- KCNQ5 (potassium voltage-gated channel subfamily Q member 5)
- CANX (calnexin)
- IFIT3 (interferon induced protein with tetratricopeptide repeats 3)
- PPDPF (pancreatic progenitor cell differentiation and proliferation factor)
- IFITM3 (interferon induced transmembrane protein 3)
- IARS1 (isoleucyl-tRNA synthetase 1)
- SLC38A1 (solute carrier family 38 member 1)
- RAB7A (RAB7A, member RAS oncogene family)
- CCND1 (cyclin D1)
- HSP90B1 (heat shock protein 90 beta family member 1)
- TMSB4X (thymosin beta 4 X-linked)
- VIM (vimentin)
- GNB1 (G protein subunit beta 1)
- PFN1 (profilin 1)
- TAPBP (TAP binding protein)
- RPL35A (ribosomal protein L35a)
- LY6E (lymphocyte antigen 6 family member E)
- COPA (coat protein complex I subunit alpha)
- ZC3HAV1 (zinc finger CCCH-type containing, antiviral 1)
- HSPB1 (heat shock protein family B (small) member 1)
- SAMD9 (sterile alpha motif domain containing 9)
- SQSTM1 (sequestosome 1)
- IL7R (interleukin 7 receptor)
- ADAR (adenosine deaminase RNA specific)
- SAMD9L (sterile alpha motif domain containing 9 like)
- TPT1 (tumor protein, translationally-controlled 1)
- TAX1BP1 (Tax1 binding protein 1)
- SORBS2 (sorbin and SH3 domain containing 2)
- BRIP1 (BRCA1 interacting DNA helicase 1)
- RPS15 (ribosomal protein S15)
- MAP1LC3B (microtubule associated protein 1 light chain 3 beta)
- JAZF1 (JAZF zinc finger 1)
- FLT1 (fms related receptor tyrosine kinase 1)
- ARID4B (AT-rich interaction domain 4B)
- ACLY (ATP citrate lyase)
- PPIB (peptidylprolyl isomerase B)
- THY1 (Thy-1 cell surface antigen)
- IRF1 (interferon regulatory factor 1)
- GNB4 (G protein subunit beta 4)
- CDH2 (cadherin 2)
- MAP4K4 (mitogen-activated protein kinase kinase kinase kinase 4)
- PCDH7 (protocadherin 7)
- RPL28 (ribosomal protein L28)
- CYTH3 (cytohesin 3)
- PLXNA2 (plexin A2)
- MX2 (MX dynamin like GTPase 2)
- FBXO11 (F-box protein 11)
- TGFB1 (transforming growth factor beta 1)
- LMNA (lamin A/C)
- HNRNPA2B1 (heterogeneous nuclear ribonucleoprotein A2/B1)
- PEA15 (proliferation and apoptosis adaptor protein 15)
- TPM1 (tropomyosin 1)
- HLA-C (major histocompatibility complex, class I, C)
- INTS6 (integrator complex subunit 6)
- RAB3GAP1 (RAB3 GTPase activating protein catalytic subunit 1)
- RPS6 (ribosomal protein S6)
- ASH1L (ASH1 like histone lysine methyltransferase)
- RND3 (Rho family GTPase 3)
- RPS11 (ribosomal protein S11)
- RPS23 (ribosomal protein S23)
- CKAP4 (cytoskeleton associated protein 4)
- RALA (RAS like proto-oncogene A)
- SETX (senataxin)
- PARP14 (poly(ADP-ribose) polymerase family member 14)
- LARP4B (La ribonucleoprotein 4B)
- OAZ1 (ornithine decarboxylase antizyme 1)
- PDLIM5 (PDZ and LIM domain 5)
- DDX5 (DEAD-box helicase 5)
